CPC006 CL34 6H-narciclasine-10.0
Homo sapiens, Enrichr library LINCS L1000 Chem Pert

Set type: genes differentially expressed after treatment with a drug or compound
Resource: https://clue.io/

Up-regulated or higher (99):
- ADAMTS7 (ADAM metallopeptidase with thrombospondin type 1 motif 7)
- AGK (acylglycerol kinase)
- AKAP17A (A-kinase anchoring protein 17A)
- AKIRIN2-AS1
- AKR1A1 (aldo-keto reductase family 1 member A1)
- AKT2 (AKT serine/threonine kinase 2)
- AMDHD2 (amidohydrolase domain containing 2)
- ANK2 (ankyrin 2)
- ANKRD10 (ankyrin repeat domain 10)
- ATP1A1 (ATPase Na+/K+ transporting subunit alpha 1)
- ATXN2L (ataxin 2 like)
- BAHCC1 (BAH domain and coiled-coil containing 1)
- BCL7C (BAF chromatin remodeling complex subunit BCL7C)
- CACNA1G (calcium voltage-gated channel subunit alpha1 G)
- CALM1 (calmodulin 1)
- CALU (calumenin)
- CAPN10 (calpain 10)
- CCND2 (cyclin D2)
- CD207 (CD207 molecule)
- CD44 (CD44 molecule (IN blood group))
- CEP68 (centrosomal protein 68)
- CHD8 (chromodomain helicase DNA binding protein 8)
- CIRBP (cold inducible RNA binding protein)
- CLN8 (CLN8 transmembrane ER and ERGIC protein)
- CLOCK (clock circadian regulator)
- CLU (clusterin)
- CNKSR1 (connector enhancer of kinase suppressor of Ras 1)
- CPS1 (carbamoyl-phosphate synthase 1)
- DDX31 (DEAD-box helicase 31)
- DR1 (down-regulator of transcription 1)
- DTNA (dystrobrevin alpha)
- EI24 (EI24 autophagy associated transmembrane protein)
- ENSA (endosulfine alpha)
- EPB41L1 (erythrocyte membrane protein band 4.1 like 1)
- ETV2 (ETS variant transcription factor 2)
- FOXF1 (forkhead box F1)
- GFI1 (growth factor independent 1 transcriptional repressor)
- GJB3 (gap junction protein beta 3)
- GNAT1 (G protein subunit alpha transducin 1)
- GPR107 (G protein-coupled receptor 107)
- HAVCR1 (hepatitis A virus cellular receptor 1)
- HAX1 (HCLS1 associated protein X-1)
- HBB (hemoglobin subunit beta)
- HNF4G (hepatocyte nuclear factor 4 gamma)
- HNRNPA3 (heterogeneous nuclear ribonucleoprotein A3)
- HOMER2 (homer scaffold protein 2)
- HSPG2 (heparan sulfate proteoglycan 2)
- HUS1 (HUS1 checkpoint clamp component)
- IGFALS (insulin like growth factor binding protein acid labile subunit)
- IL22RA1 (interleukin 22 receptor subunit alpha 1)
- ITGBL1 (integrin subunit beta like 1)
- ITPR1 (inositol 1,4,5-trisphosphate receptor type 1)
- JPT2 (Jupiter microtubule associated homolog 2)
- KAT8 (lysine acetyltransferase 8)
- KDM4A (lysine demethylase 4A)
- KDM4B (lysine demethylase 4B)
- L1CAM (L1 cell adhesion molecule)
- LETM1 (leucine zipper and EF-hand containing transmembrane protein 1)
- LILRB3 (leukocyte immunoglobulin like receptor B3)
- LOC100507619
- LY75 (lymphocyte antigen 75)
- MAP2K2 (mitogen-activated protein kinase kinase 2)
- MEIS3P1 (Meis homeobox 3 pseudogene 1)
- MIA2 (MIA SH3 domain ER export factor 2)
- MPP3 (MAGUK p55 scaffold protein 3)
- MT1G (metallothionein 1G)
- MTMR7 (myotubularin related protein 7)
- NBR1 (NBR1 autophagy cargo receptor)
- NCR3 (natural cytotoxicity triggering receptor 3)
- NOX4 (NADPH oxidase 4)
- NPTN (neuroplastin)
- NRF1 (nuclear respiratory factor 1)
- NRXN2 (neurexin 2)
- NSUN6 (NOP2/Sun RNA methyltransferase 6)
- NTRK2 (neurotrophic receptor tyrosine kinase 2)
- ODR4 (odr-4 GPCR localization factor homolog)
- P4HA2 (prolyl 4-hydroxylase subunit alpha 2)
- PDE4DIP (phosphodiesterase 4D interacting protein)
- PIGF (phosphatidylinositol glycan anchor biosynthesis class F)
- PKP3 (plakophilin 3)
- PNP (purine nucleoside phosphorylase)
- PPP6C (protein phosphatase 6 catalytic subunit)
- PRKCI (protein kinase C iota)
- PTPN21 (protein tyrosine phosphatase non-receptor type 21)
- RRN3 (RNA polymerase I transcription factor RRN3)
- SH3BP5 (SH3 domain binding protein 5)
- SORBS3 (sorbin and SH3 domain containing 3)
- TAF1A (TATA-box binding protein associated factor, RNA polymerase I subunit A)
- TAOK2 (TAO kinase 2)
- TAPBPL (TAP binding protein like)
- TBC1D1 (TBC1 domain family member 1)
- TCP10L3 (t-complex 10 like 3 (pseudogene))
- TLCD3A (TLC domain containing 3A)
- UBQLN2 (ubiquilin 2)
- UTP14A (UTP14A small subunit processome component)
- WSB1 (WD repeat and SOCS box containing 1)
- ZC3H7B (zinc finger CCCH-type containing 7B)
- ZNRF4 (zinc and ring finger 4)
- ZRSR2 (zinc finger CCCH-type, RNA binding motif and serine/arginine rich 2)

Down-regulated or lower (101):
- LINC00652 (long independently transcribed non-coding RNA 652)
- CTNNA1 (catenin alpha 1)
- VCAN (versican)
- BLMH (bleomycin hydrolase)
- ATP5PF (ATP synthase peripheral stalk subunit F6)
- SIKE1 (suppressor of IKBKE 1)
- ADCY9 (adenylate cyclase 9)
- AFF1 (ALF transcription elongation factor 1)
- KPLCE (KPRP N-terminal and LCE C-terminal like protein)
- GOSR1 (golgi SNAP receptor complex member 1)
- GNA11 (G protein subunit alpha 11)
- ADRB3 (adrenoceptor beta 3)
- RPL39L (ribosomal protein L39 like)
- ATP2C1 (ATPase secretory pathway Ca2+ transporting 1)
- ABHD2 (abhydrolase domain containing 2, acylglycerol lipase)
- KLHL21 (kelch like family member 21)
- HLF (HLF transcription factor, PAR bZIP family member)
- ELK4 (ETS transcription factor ELK4)
- CCL18 (C-C motif chemokine ligand 18)
- NGRN (neugrin, neurite outgrowth associated)
- DSP (desmoplakin)
- RFX5 (regulatory factor X5)
- CASP7 (caspase 7)
- AKR1C1 (aldo-keto reductase family 1 member C1)
- CRK (CRK proto-oncogene, adaptor protein)
- DIAPH2-AS1 (DIAPH2 antisense RNA 1)
- PLXNA1 (plexin A1)
- BRCA2 (BRCA2 DNA repair associated)
- ELK1 (ETS transcription factor ELK1)
- CROCC (ciliary rootlet coiled-coil, rootletin)
- ID2 (inhibitor of DNA binding 2)
- ETNPPL (ethanolamine-phosphate phospho-lyase)
- FEV (FEV transcription factor, ETS family member)
- CRYZ (crystallin zeta)
- ASPM (assembly factor for spindle microtubules)
- SESN1 (sestrin 1)
- CD163 (CD163 molecule)
- RNH1 (ribonuclease/angiogenin inhibitor 1)
- NRIP1 (nuclear receptor interacting protein 1)
- TCEA2 (transcription elongation factor A2)
- SINHCAF (SIN3-HDAC complex associated factor)
- ASGR2 (asialoglycoprotein receptor 2)
- RPL18 (ribosomal protein L18)
- STAT5B (signal transducer and activator of transcription 5B)
- ATP6V1D (ATPase H+ transporting V1 subunit D)
- CRYBB1 (crystallin beta B1)
- PLEKHM1 (pleckstrin homology and RUN domain containing M1)
- HEBP1 (heme binding protein 1)
- BFSP1 (beaded filament structural protein 1)
- HRH4 (histamine receptor H4)
- CETN3 (centrin 3)
- PECR (peroxisomal trans-2-enoyl-CoA reductase)
- HEXIM1 (HEXIM P-TEFb complex subunit 1)
- FXYD7 (FXYD domain containing ion transport regulator 7)
- GNL3L (G protein nucleolar 3 like)
- BAHD1 (bromo adjacent homology domain containing 1)
- ADAM3A (ADAM metallopeptidase domain 3A (pseudogene))
- DAG1 (dystroglycan 1)
- HS3ST1 (heparan sulfate-glucosamine 3-sulfotransferase 1)
- BCAT1 (branched chain amino acid transaminase 1)
- ZNF862 (zinc finger protein 862)
- ADSL (adenylosuccinate lyase)
- GNG11 (G protein subunit gamma 11)
- ZNF83 (zinc finger protein 83)
- CCL19 (C-C motif chemokine ligand 19)
- ATP7A (ATPase copper transporting alpha)
- MIIP (migration and invasion inhibitory protein)
- LOC220594
- LILRA5 (leukocyte immunoglobulin like receptor A5)
- HLTF (helicase like transcription factor)
- SSTR3 (somatostatin receptor 3)
- RAB3A (RAB3A, member RAS oncogene family)
- AMPD3 (adenosine monophosphate deaminase 3)
- BTBD7 (BTB domain containing 7)
- APOL5 (apolipoprotein L5)
- TPD52L2 (TPD52 like 2)
- DPYSL4 (dihydropyrimidinase like 4)
- RBM15B (RNA binding motif protein 15B)
- ALG8 (ALG8 alpha-1,3-glucosyltransferase)
- ADGRB1 (adhesion G protein-coupled receptor B1)
- ASIC1 (acid sensing ion channel subunit 1)
- SOX11 (SRY-box transcription factor 11)
- ARHGAP35 (Rho GTPase activating protein 35)
- ENPP1 (ectonucleotide pyrophosphatase/phosphodiesterase 1)
- ADRB2 (adrenoceptor beta 2)
- HSD17B2 (hydroxysteroid 17-beta dehydrogenase 2)
- BCLAF1 (BCL2 associated transcription factor 1)
- CHD3 (chromodomain helicase DNA binding protein 3)
- AHNAK (AHNAK nucleoprotein)
- EML3 (EMAP like 3)
- HOOK1 (hook microtubule tethering protein 1)
- ISYNA1 (inositol-3-phosphate synthase 1)
- ABCF3 (ATP binding cassette subfamily F member 3)
- AP3S2 (adaptor related protein complex 3 subunit sigma 2)
- CRISP3 (cysteine rich secretory protein 3)
- CDC5L (cell division cycle 5 like)
- ZNF821 (zinc finger protein 821)
- CASKIN2 (CASK interacting protein 2)
- CRY2 (cryptochrome circadian regulator 2)
- CDC14B (cell division cycle 14B)
- SMNDC1 (survival motor neuron domain containing 1)
